Set: MGS1377 Murine male gastroc mini muscle mouse HRmini v WT GSE41910
Species: Mus musculus
Database: Enrichr library SysMyo Muscle Gene Sets
Study: GSE41910
Set type: genes differentially expressed in disease samples or models against controls
Resource: http://sys-myo.rhcloud.com/

Up-regulated or higher (182):
Acadl, Acadvl, Actn2, Adig, Ak4, Aldh1a1, Aldh2, Ampd3, Anapc7, Ankrd1, Anxa4, Anxa6, Anxa7, Aox1, Apba3, Apeh, Apol6, App, Arhgef2, Atp1b1, Atp1b4, Bag3, Bhlhb9, Blmh, Camta1,
Carns1, Ccnd1, Cd81, Cdk5rap1, Cilp, Clic4, Cog8, Col19a1, Col23a1, Coq8a, Coro6, Cx3cl1, Cyb5r1, Cyb5r3, Dctn2, Ddb1, Des, Dmpk, Dnajc27, Gpt, Dync1h1, Dysf, Eda2r, Egf, Eif2b4,
Eif3c, Eif3d, Eif3l, Evc, Extl1, Fam20c, Fgfrl1, Flnc, Frzb, Fst, Fzd9, Gas6, Gga2, Gpi1, Gramd1b, Gys1, H4c8, Hadha, Hdac4, Hspa2, Icam1, Idh2, Igdcc4, Il20rb, Insyn2b,
Itga7, Itgb1, Jag2, Junb, Katnal2, Kcnk2, Klhl30, Klhl40, Krt8, Ldb3, Lmo7, Lmod2, Lonp2, Lrrn1, Lynx1, Macf1, Maged2, Map4, Mapkapk3, Mcl1, Mknk2, Mlxip, Mrps30, Msn, Mthfd1,
Mustn1, Mvp, Mybbp1a, Mybpc1, Myh14, Myh3, Myh7, Myl3, Myl4, Mymx, Myog, Net1, Nfe2l1, Nnt, Nploc4, Nrap, Nudt14, Nup133, Nxn, Osbpl5, Pde8a, Pdk4, Pgd, Plxnd1, Prkar1a,
Prkcq, Prune1, Ptpn3, Rab15, Rap1gap2, Rapgef1, Rassf3, Rbm45, Rhpn2, Rnf19b, Rnh1, Rrad, Runx1, Sacs, Serpina3n, Serpinb1a, Sh3pxd2a, Slc12a2, Slc12a4, Slc1a1, Slc20a2, Slc25a24, Slc40a1, Slc41a1, Slc44a2,
Slc66a2, Sln, Snd1, Sord, Sync, Tcta, Thbd, Tmbim1, Tmem167b, Tmem176b, Tmem53, Tmem65, Tnfaip2, Tnfrsf19, Tnnc1, Tnnt1, Tnnt2, Tor3a, Tpd52l1, Tpm2, Trim16, Trim47, Tsc2, Tsc22d4, Ttc9,
Tubb2a, Ube2d-ps, Vwa8, Wfs1, Zbtb47, Zfand2a, Zfp106
